# Bmal1 Liver Knockout ZT16 GSE70499

Organism: Mus musculus
Source: Enrichr library RNA-Seq Disease Gene and Drug Signatures from GEO
Set type: genes differentially expressed between conditions of a GEO RNA-seq study
Resource: http://www.ncbi.nlm.nih.gov/geo/

Up-regulated or higher (497):
Hc, Acat3, Oat, Prkd3, Idh1, Pzp2, Cyp2j5, Ptma, Rpl31, Pcmtd1, Cdc50a, Sec63, Slc27a2, Rps4x, Cyp2c67, Apoc4, Npm1, Tpt1-ps3, Rarres2, Itih4, Aldh1a7, Lect2, Stard10, Itih3, Slc22a1,
B2m, Hpx, Itm2b, Baat, Cnbp, Sqor, Ces2a, Got1, Akr1c20, Aldh6a1, Hsd3b5, Ndufa6, Nipsnap1, Ugp2, Ugt3a1, Chka, Csde1, Serpina1d, Agxt, Rps12-ps3, Crot, Paics, Ctsl, Ctsh, Hnrnpk,
Cbs, Rps8, Cyp2d10, Akr1a1, Adk, Rplp0, Sod1, Cyp2c40, Mug3-ps, Slc38a4, Aldh1a1, Rgn, F5, Apoe, Ugt2a3, C4bp, Ephx1, Rpl34, Ugt3a2, Cyp4a10, Ddx3x, Apoa1, Cox6b1, Selenop, Selenbp1,
Eif4b, Ldha, Tmbim6, Hnrnpa3, Sult2a7, Gstm1, Rpl13, Elovl3, Plin2, Rpl30, Cth, Cops6, Ahsg, Uqcrb, Cyp3a25, Prdx1, Tm9sf3, Phyh, Rplp1, Pigr, Ttpa, Rpl35, Gckr, Rpsa, Afm,
C3, Ssr3, Eif4a2, Rps9, Vtn, Apoc1, Sult1d1, Adipor2, Lipc, Cfh, Rpl19, Etfa, Cyp2e1, Igfbp2, Lamp1, Dpyd, Gdi2, Ces1c, Kynu, BC089597, Rpl3, Gstm6, Bche, Gstm3, Hamp2,
Hnrnpa2b1, Eif5, Btf3, Etfdh, Caprin1, Otc, Rpl17, Tcp1, Hgd, Adh5, Spp2, Asgr1, Chchd2, mt-Nd2, Ctsb, Rps3a1, Pon1, Prlr, Cald1, Cp, Fh1, Uba52rt, Morf4l1, Serf2, Ttc36,
Aldh1l1, Arg1, Agxt2, Lap3, Rack1, Ugt2b34, Hsd17b6, Mpc1, Rps26, Ndufb11, Rps13-ps1, Cyp2d26, Rpl23a, Lonp2, Sec14l2, P4hb, Serpina1a, Rps17, Rps21, Aldh9a1, Rps7-ps3, Rpl37, Evi5, Cps1, Stra6l,
Apoa5, Iigp1, Mup3, Cox6c, Slc27a5, Sdc2, Aqp9, Echdc2, Mbl2, Lgals9, Cyb5a, Rpl10-ps3, Rpl11, Gm10275, Ghr, Pdia3, Pck1, Rps29, Serpina12, Rpl26, Rps27a, Rps27, Atp5f1b, Clpx, Rps19,
Aldh8a1, Psma4, Ces3a, Aox3, Rpl6, Gcdh, Rps25, Fah, Fgb, Rpl21, Cyp2b9, Gabarapl1, Tlcd4, Gls2, Lpl, Slc10a1, Cfhr2, Atp5pb, Hsd3b3, Mtch2, Hspa9, Qdpr, Crp, Nrn1, Slco1b2,
C9, Cdo1, Hmgcs2, Abcb11, Gm7536, Rpl23, Ugt2b1, Acadsb, Bbox1, Cd81, Bhmt2, Gstk1, Cyp2c68, Glo1, Cpb2, C8g, Serpina1b, Canx, Cyp3a59, Comt, Aldh2, Rps23, Eef1b2, Fbp1, Hsp90b1,
Gulo, Tsc22d1, Ddx5, Rpl7a, Rps14, Pipox, Hnrnpu, Skp1, Glul, Aadat, Haao, Aldh4a1, Rpl35a, Igfbp4, Pomp, Akr1c14, Agt, Rps20, Rpl39, Aass, Kng1, Cyp2c37, Rps18, Apob, Cyp2c50,
Tmprss6, Psmb1, Ghitm, Itih2, Rps7, Lactb2, Cfi, Rpl10a-ps1, Ei24, Rps24, Coq8a, Rps3, Acat1, Glud1, Eif2s3x, Ap3m1, Rpl18a, mt-Nd6, Eif3e, Laptm4a, Ugt2b35, Tmem106b, Ces2e, Aldob, Nudt4,
Ugt2b36, Acadvl, Amdhd1, Txn1, Rps6, Myo1b, Gc, Rida, Gjb1, Tubb2a, Uqcrc2, Cd164, Cyp4a14, Uqcrh, Mdh1, Prdx3, Pah, Rbm39, Cltc, Plg, Fga, Cyp4v3, Gnmt, Eef1a1, Gm4952,
Dld, Ech1, F13b, Slc7a2, Ttr, Pnp, Dpp4, Gclc, Ptp4a1, Cyp2c55, Ube2d3, Ang, Rpl41, Gm29216, Kng2, Hp, Ppia, Acsl5, Atp5mg, Cyp2a12, Hspa5, Mug1, Rps2, Azgp1, Pgrmc1,
Naca, Eci2, S100a10, Hnf4a, Gpx4, Serpinf2, Sephs2, Uqcrq, Rpl24, Srsf5, Rpl13a, Ambp, Vcp, Cyp2a22, Pygl, Acad11, Acadm, Rpl8, Ass1, Coxfa4, Rpl38, Itih1, Rps15, Eif4g2, Amy1,
Rbp4, Rps23-ps1, Rpl4, Rpl9, Bhmt, Angptl3, Cyp2c54, Abca8b, Rpl32, Itgb1, Sdha, F2, Gabarap, Rpl36al, Rpl27a, Chp1, Ugt2b5, Abcg5, Atp11c, Hacl1, Cyp2c29, Serpinf1, Rnf13, Serpina7, Atp5f1a,
Raet1d, Cfhr4, Serpind1, Hectd2, Dcaf11, Mgst1, Ppp1r3c, Kmo, Scp2, Rps12, Serinc1, Fn1, Hadhb, Gstz1, Myl6, Slco1a4, Ndrg2, Mup21, Hpd, Cox7a2, Atp5pf, Akr1c6, Ddah1, Hsd3b7, Apof,
Esd, Rnase4, Cyp2c70, Hamp, Klkb1, Calm2, Rdh7, Mup18, Tpt1, Nr1i3, Apoa2, Mbl1, Psmb7, Elovl2, Leap2, Cd36, Dmgdh, Cyp3a11, Upb1, Sucla2, Tmem205, Gm28661, Nit2, Gstm2, Lamp2,
Gm10123, Creg1, Apoh, Mocs2, Ftcd, Eef2, Elovl5, Cat, Luc7l2, Anp32a, Hint1, Apon, Mims1, Echs1, Ftl1, Mat1a, Eif4a1, Serpinc1, Rpl22, Pecr, Dbi, Gm15500, Mup10, Apoc3, Hspa8,
Fth1, Hibadh, Adh1, AI182371, Mug2, Hadh, Ccni, Mup20, Rps5, Sult2a8, Fgg, Serpina1c, Acaa2, Slc25a15, Oaz1, Insig2, Acbd5, Rpl15, Rpl14, Rpl7, Atp5f1c, Hebp1

Down-regulated or lower (499):
4833439L19Rik Tmem268 Aacs Abcc6 Abhd2 Abhd6 AC152063 Acaa1a Acaa1b Acacb Acly Acmsd Aco2 Acot1 Acot3 Acox1 Acsf2 Acsl1 Acss2 Adamts10 Adap2 Adcy6 Adra1b Adrb3 Afmid
Ahcy Ak4 Akap13 Akr1c19 Alas1 Alas2 Alb Aldh1b1 Aldh3a2 Aldoc Alpl Als2cl Ank3 Apol9a Apol9b Aqp4 Arhgap26 Arhgef1 Arhgef26 Arid5b As3mt Asl Asns Atg16l2 Atrnl1
Atxn2l B3galt1 B4galt1 B4galt5 Bach1 Bcl9l Bmp1 Brpf3 Btg2 C1s1 C2 C6 C8a C8b Ca3 Caln1 Camkk2 Camta2 Capn8 Cd74 Cdc42bpb Cdh1 Cdhr5 Cebpa Cebpb
Ces1b Ces1d Ces1e Ces2c Ces3b Ces4a Chd3 Chd7 Chd9 Chdh Chpt1 Chrna4 Cib3 Cipc Cish Clcn2 Clec2d Clec2h Clic5 Clmn Clstn3 Cnot12 Col27a1 Crat Creld2
Csad Csrp2 Cxcl12 Cyp17a1 Cyp21a1 Cyp27a1 Cyp2a4 Cyp2a5 Cyp2c23 Cyp2d37-ps Cyp2d40 Cyp2d41-ps Cyp2d9 Cyp4a12a Cyp4a12b Cyp8b1 Daam1 Dct Ddt Ddx3y Dhcr24 Dhcr7 Dio1 Dmpk Dock6
Dop1b Dot1l Dpy19l3 Dst Dynll1 E030018B13Rik Eeig1 Efhd2 Eif2s3y Eif4ebp2 Eif4ebp3 Elmod3 Elovl6 Enho Eno1 Epn1 Erbb3 Erc1 Errfi1 Esr1 Etnppl Fabp1 Fads2 Fam193b Fam234b
Fam25a Fam47e Fasn Fbf1 Fdps Fgf1 Fgfr3 Fitm1 Fkbp5 Fmn1 Fmo1 Fmo2 Fmo5 Foxa3 Foxo3 Foxq1 Furin Gale Gbp11 Gck Gda Gde1 Glyctk Gsta5 Zfp982
Zfp992 Gm13722 Gm14403 Zfp1009 Gm15280 GM15662 Gm20547 Gm28438 Gapdhrt Gm4956 Gm8893 Gm8941 Gna12 Gpam Gpr146 Gpt2 Gpx1 Gramd2b Grem2 Grn Gsta1 Gsta2 Gsta3 Gsta4 Gstp1
Gstt2 Gys2 H1f2 H2-Q10 H2-Q6 H2-Q7 Hao1 Hapln1 Hba-a2 Hbb-bs Hbb-bt Helz2 Herpud1 Hes6 Hmgcr Homer2 Hsd17b7 Hsp90aa1 Hspa4l Hspb1 Hsph1 Hyal1 Hyou1 Ido2 Igfals
Igfbp5 Il17rb Il6ra Il6st Inmt Inppl1 Insig1 Ipmk Irf2 Josd2 Keg1 Kif13b Kmt2b Kmt2d Kyat1 Kyat3 Lacc1 Lama3 Lars2 Ldhd Ldlr Leng8 Lifr Lmbr1l Lonrf1
Lpgat1 Lpin1 Lpin2 Lrg1 Lrrc3 Lsr Lss Ltbp4 Lyst Mafb Mafg Mapk14 Mapre3 Masp1 Mast3 Mbd6 Mcm10 Mcrip2 Mfsd2a Mgll Miga2 Mink1 Mknk2 Mlxipl Mmd2
Mme Mpst Msmo1 mt-Atp6 mt-Atp8 mt-Co1 mt-Co2 mt-Co3 mt-Cytb mt-Nd1 mt-Nd3 mt-Nd4 mt-Nd4l mt-Nd5 Mt1 Mtss1 Mup11 Mup12 Mup14 Mup15 Mup16 Mup17 Mup19 Mup7 Mup8
Mup9 Mvd Myo18a Nampt Nat8 Nat8f5 Nat8f6 Ndst1 Nfic Nherf1 Nisch Nlrc5 Nlrp6 Nmrk1 Noct Nr1d2 Nrep Nrg4 Nsdhl Nudt7 Odad3 Odc1 Ogdh Onecut1 Oplah
Orm3 Paox Paqr7 Paqr9 Pcsk9 Pcyt2 Pdilt Pdk2 Pdxk Per2 Per3 Pex11a Pex26 Pfkfb3 Pik3c2a Pik3r1 Pim3 Pitpnm2 Pkd1 Pklr Plcxd2 Plec Plekha6 Plk3 Pmvk
Por Ppa1 Ppara Ppl Ppp1r1b Prnp Prodh Prodh2 Prrc2a Prxl2b Rabggta Rad54l2 Rap2a Rasgrp2 Rbm47 Rbp1 Rcan1 Reep6 Retsat Rgs3 Rgs5 Rhbdd2 Rnf123 Rnf169 Rogdi
Rps13 Rusc2 S1pr5 Saa1 Saa4 Safb2 Scd1 Scnn1a Sds Sec14l4 Selenbp2 Sema4a Sema4g Serp1 Serpina1e Serpina3c Serpina3k Serpina4-ps1 Serpina9 Serpine2 Sfxn1 Sgk2 Sidt2 Slc10a2 Slc12a7
Slc15a2 Slc16a5 Slc17a2 Slc17a8 Slc22a7 Mup1 Slc25a20 Slc25a39 Slc25a42 Slc25a5 Slc26a1 Slc2a2 Slc36a1 Slc37a4 Slc38a3 Slc40a1 Slc47a1 Slc6a6 Slco1a1 Smad9 Snrk Sord Spc24 Spsb4 Sqle
Srcap Srd5a1 Srrm2 St3gal5 Stab1 Stard4 Sult1a1 Sult5a1 Susd4 Syne2 Sytl1 Syvn1 Taok2 Tat Tcirg1 Tef Tgm1 Them7 Thrsp Tiam2 Timp3 Tk1 Tlcd2 Tln1 Tlr5
Tm7sf2 Tmc7 Tmem150a Tmem25 Tmem37 Tmem86b Tnk2 Tnnc1 Tns1 Tns2 Tns3 Tom1l2 Tpcn1 Trf Trib1 Trim7 Trp53inp2 Tsku Tspan4 Ttc39c Ttc7 Tuba1c Ubr4 Uck1 Ugt1a5
Ugt1a9 Ugt2b37 Ugt2b38 Unc13b Uox Upf1 Upp2 Urad Usp2 Vac14 Vcl Vegfa Vipr1 Vwa8 Wfdc21 Wnt5b Zap70 Zbtb16 Zbtb45 Zfand4 Zfp36 Zfp609 Znrf1 Zswim8

Study: GSE70499
